Gene set: Plicamycin_A-427
Species: Homo sapiens
Database: Harmonizome dataset Tahoe Therapeutics Tahoe 100M Perturbation Atlas
Description: Plicamycin perturbation in A-427 cell line (Tahoe Therapeutics)
Set type: drug perturbation
Association: gene-drug perturbation associations by differential expression of gene following drug perturbation
Measurement: gene expression by RNA-seq

Increased expression (100):
- HSP90AB1 (heat shock protein 90 alpha family class B member 1)
- VIM (vimentin)
- AREG (amphiregulin)
- PTMA (prothymosin alpha)
- HSP90AA1 (heat shock protein 90 alpha family class A member 1)
- PCBP2 (poly(rC) binding protein 2)
- PABPC1 (poly(A) binding protein cytoplasmic 1)
- RPS12 (ribosomal protein S12)
- SLC2A3 (solute carrier family 2 member 3)
- NPM1 (nucleophosmin 1)
- FTL (ferritin light chain)
- FXR1 (FMR1 autosomal homolog 1)
- EIF1 (eukaryotic translation initiation factor 1)
- PTMS (parathymosin)
- HSPD1 (heat shock protein family D (Hsp60) member 1)
- P4HA1 (prolyl 4-hydroxylase subunit alpha 1)
- KTN1 (kinectin 1)
- RPS3 (ribosomal protein S3)
- KMT2E (lysine methyltransferase 2E (inactive))
- AKAP9 (A-kinase anchoring protein 9)
- RPL37A (ribosomal protein L37a)
- RPS6 (ribosomal protein S6)
- CPOX (coproporphyrinogen oxidase)
- EEF2 (eukaryotic translation elongation factor 2)
- SET (SET nuclear proto-oncogene)
- HDGF (heparin binding growth factor)
- DNAJC5 (DnaJ heat shock protein family (Hsp40) member C5)
- RBPJ (recombination signal binding protein for immunoglobulin kappa J region)
- TAF15 (TATA-box binding protein associated factor 15)
- POTEF (POTE ankyrin domain family member F)
- HNRNPA1 (heterogeneous nuclear ribonucleoprotein A1)
- S100A6 (S100 calcium binding protein A6)
- RPL3 (ribosomal protein L3)
- ZNF292 (zinc finger protein 292)
- HSPA9 (heat shock protein family A (Hsp70) member 9)
- PFN1 (profilin 1)
- RPS8 (ribosomal protein S8)
- GOLGA4 (golgin A4)
- MYL6 (myosin light chain 6)
- CDK19 (cyclin dependent kinase 19)
- SETD5 (SET domain containing 5)
- CCNL1 (cyclin L1)
- RPL23 (ribosomal protein L23)
- RPL7 (ribosomal protein L7)
- EEF1A1 (eukaryotic translation elongation factor 1 alpha 1)
- CSNK1A1 (casein kinase 1 alpha 1)
- YBX1 (Y-box binding protein 1)
- DCAF7 (DDB1 and CUL4 associated factor 7)
- LUC7L3 (LUC7 like 3 pre-mRNA splicing factor)
- GARS1 (glycyl-tRNA synthetase 1)
- GPBP1 (GC-rich promoter binding protein 1)
- NDUFV2 (NADH:ubiquinone oxidoreductase core subunit V2)
- TPM3 (tropomyosin 3)
- RPL36 (ribosomal protein L36)
- SSRP1 (structure specific recognition protein 1)
- LDHB (lactate dehydrogenase B)
- PRRC2C (proline rich coiled-coil 2C)
- RPS18 (ribosomal protein S18)
- UBE2B (ubiquitin conjugating enzyme E2 B)
- PRKCI (protein kinase C iota)
- TOP2A (DNA topoisomerase II alpha)
- PDIA6 (protein disulfide isomerase family A member 6)
- HELZ (helicase with zinc finger)
- MSN (moesin)
- PDK4 (pyruvate dehydrogenase kinase 4)
- PPIG (peptidylprolyl isomerase G)
- EEF1G (eukaryotic translation elongation factor 1 gamma)
- PNN (pinin, desmosome associated protein)
- PA2G4 (proliferation-associated 2G4)
- RPL9 (ribosomal protein L9)
- EIF5B (eukaryotic translation initiation factor 5B)
- UBA6 (ubiquitin like modifier activating enzyme 6)
- NUP58 (nucleoporin 58)
- NR2F1 (nuclear receptor subfamily 2 group F member 1)
- RB1CC1 (RB1 inducible coiled-coil 1)
- DKK1 (dickkopf Wnt signaling pathway inhibitor 1)
- RPL31 (ribosomal protein L31)
- KDM2A (lysine demethylase 2A)
- GIGYF2 (GRB10 interacting GYF protein 2)
- SRRM1 (serine and arginine repetitive matrix 1)
- CBX3 (chromobox 3)
- MLLT10 (MLLT10 histone lysine methyltransferase DOT1L cofactor)
- MATR3 (matrin 3)
- RPL21 (ribosomal protein L21)
- GGNBP2 (gametogenetin binding protein 2)
- EIF4G1 (eukaryotic translation initiation factor 4 gamma 1)
- ARRDC3 (arrestin domain containing 3)
- SRRM2 (serine/arginine repetitive matrix 2)
- HLA-A (major histocompatibility complex, class I, A)
- CHD1 (chromodomain helicase DNA binding protein 1)
- B2M (beta-2-microglobulin)
- RPS27 (ribosomal protein S27)
- UBC (ubiquitin C)
- YTHDC1 (YTH N6-methyladenosine RNA binding protein C1)
- NACA (nascent polypeptide associated complex subunit alpha)
- RPS27A (ribosomal protein S27a)
- HNRNPH1 (heterogeneous nuclear ribonucleoprotein H1)
- VMP1 (vacuole membrane protein 1)
- ADAM17 (ADAM metallopeptidase domain 17)
- EDN1 (endothelin 1)

Decreased expression (100):
- SEMA3A (semaphorin 3A)
- NLGN1 (neuroligin 1)
- PDE4D (phosphodiesterase 4D)
- PCDH7 (protocadherin 7)
- ROBO2 (roundabout guidance receptor 2)
- CELF2 (CUGBP Elav-like family member 2)
- GAPDH (glyceraldehyde-3-phosphate dehydrogenase)
- MMP12 (matrix metallopeptidase 12)
- LRRTM4 (leucine rich repeat transmembrane neuronal 4)
- SMURF2 (SMAD specific E3 ubiquitin protein ligase 2)
- SERPINB2 (serpin family B member 2)
- CUBN (cubilin)
- ZNF804A (zinc finger protein 804A)
- AHNAK (AHNAK nucleoprotein)
- ERBB4 (erb-b2 receptor tyrosine kinase 4)
- HMGA2 (high mobility group AT-hook 2)
- SLC38A2 (solute carrier family 38 member 2)
- ADGRG6 (adhesion G protein-coupled receptor G6)
- DPYD (dihydropyrimidine dehydrogenase)
- DLC1 (DLC1 Rho GTPase activating protein)
- RIMS2 (regulating synaptic membrane exocytosis 2)
- LMO7 (LIM domain 7)
- MTAP (methylthioadenosine phosphorylase)
- YAP1 (Yes1 associated transcriptional regulator)
- DST (dystonin)
- BCHE (butyrylcholinesterase)
- RASAL2 (RAS protein activator like 2)
- PDGFC (platelet derived growth factor C)
- SEMA3C (semaphorin 3C)
- ALDH1A1 (aldehyde dehydrogenase 1 family member A1)
- ANKRD28 (ankyrin repeat domain 28)
- DCBLD2 (discoidin, CUB and LCCL domain containing 2)
- EDARADD (EDAR associated via death domain)
- TENM3 (teneurin transmembrane protein 3)
- TAS2R14 (taste 2 receptor member 14)
- SCD (stearoyl-CoA desaturase)
- FUS (FUS DNA/RNA binding protein)
- ACTG1 (actin gamma 1)
- NHSL1 (NHS like 1)
- NEBL (nebulette)
- CCND1 (cyclin D1)
- CCSER1 (coiled-coil serine rich protein 1)
- RAB7A (RAB7A, member RAS oncogene family)
- ZNF217 (zinc finger protein 217)
- PPP6R3 (protein phosphatase 6 regulatory subunit 3)
- NABP1 (nucleic acid binding protein 1)
- CMIP (c-Maf inducing protein)
- RABGAP1L (RAB GTPase activating protein 1 like)
- PITPNC1 (phosphatidylinositol transfer protein cytoplasmic 1)
- DDX5 (DEAD-box helicase 5)
- EIF4G3 (eukaryotic translation initiation factor 4 gamma 3)
- TPT1 (tumor protein, translationally-controlled 1)
- NCAPD2 (non-SMC condensin I complex subunit D2)
- ITGBL1 (integrin subunit beta like 1)
- TEAD1 (TEA domain transcription factor 1)
- DOCK1 (dedicator of cytokinesis 1)
- VTI1A (vesicle transport through interaction with t-SNAREs 1A)
- ADIPOR2 (adiponectin receptor 2)
- ZFAND3 (zinc finger AN1-type containing 3)
- TFPI (tissue factor pathway inhibitor)
- TMEM123 (transmembrane protein 123)
- NR5A2 (nuclear receptor subfamily 5 group A member 2)
- H1-0 (H1.0 linker histone)
- SRGAP1 (SLIT-ROBO Rho GTPase activating protein 1)
- NFAT5 (nuclear factor of activated T cells 5)
- MKI67 (marker of proliferation Ki-67)
- MSRB3 (methionine sulfoxide reductase B3)
- EHBP1 (EH domain binding protein 1)
- ITGB1 (integrin subunit beta 1)
- HSPA5 (heat shock protein family A (Hsp70) member 5)
- IMMP2L (inner mitochondrial membrane peptidase subunit 2)
- NPC1 (NPC intracellular cholesterol transporter 1)
- USP34 (ubiquitin specific peptidase 34)
- NF1 (neurofibromin 1)
- HNRNPA2B1 (heterogeneous nuclear ribonucleoprotein A2/B1)
- SPRED2 (sprouty related EVH1 domain containing 2)
- DNAH14 (dynein axonemal heavy chain 14)
- ANKS1B (ankyrin repeat and sterile alpha motif domain containing 1B)
- TBL1XR1 (TBL1X/Y related 1)
- CDH12 (cadherin 12)
- DTNA (dystrobrevin alpha)
- MYPN (myopalladin)
- HDLBP (high density lipoprotein binding protein)
- CEP112 (centrosomal protein 112)
- ERC1 (ELKS/RAB6-interacting/CAST family member 1)
- GJA1 (gap junction protein alpha 1)
- LPP (LIM domain containing preferred translocation partner in lipoma)
- LRPPRC (leucine rich pentatricopeptide repeat containing)
- COMMD10 (COMM domain containing 10)
- TUBB (tubulin beta class I)
- CLDN1 (claudin 1)
- CMSS1 (cms1 ribosomal small subunit homolog)
- CSMD3 (CUB and Sushi multiple domains 3)
- THSD7A (thrombospondin type 1 domain containing 7A)
- EGR1 (early growth response 1)
- CDK6 (cyclin dependent kinase 6)
- HDAC9 (histone deacetylase 9)
- ETV6 (ETS variant transcription factor 6)
- LARP4B (La ribonucleoprotein 4B)
- PDE4B (phosphodiesterase 4B)
